Organism: Homo sapiens
Source: CM4AI KOLF21J CRISPRi Gene Perturbation Atlas, Harmonizome

Up-regulated genes (199):
ABCG5, ACSM5, ADAM29, ADIRF, ADRA1B, AGTR1, AKR7L, AMBN, AMDHD1, AMER3, ANKK1, ANKRD22, ANXA8, APAF1, APOC2, APOC4, APPBP2, ARHGDIB, ARL5C, ARSF, ARSI, ASB5, ASPA, ATAD5, ATP6V0C,
AVPR1A, BBS9, BHMT2, C11orf98, C16orf78, C1orf87, C2CD4B, C6orf58, CAMP, CCDC178, CCN3, CD163, CD8B2, CELA3B, CFAP206, CFAP53, CHRM1, CISH, CNTF, COL19A1, CPD, CRYBA1, CTH, CYP26C1, CYP2A6,
DIPK2B, DMTN, DNAJC24, DPY19L4, DSG1, DSG3, DSPP, EEA1, ERP44, ESAM, FAM107A, FAM237B, FAM3C, FAM3D, FAM90A12, FBXL8, FGF16, FGF6, GIMD1, GJB3, GLIPR1L2, GLRA3, GNG13, GPR161, GPR35,
GPR52, GPRASP3, H1-6, H2AC12, H2BW1, H4C14, HAND2, HEPN1, HSPB9, IFITM5, IGF2, IGFBP1, IL16, IL21R, ISL2, KIF12, LAMA2, LCNL1, LENG1, LGALS9B, LIN52, LRCOL1, LZTS2, MAGEA2, MEI1,
MEIG1, MMP13, MUC13, MUC22, MYOC, MYOCOS, MYOZ2, NALF1, NIPAL4, NKPD1, NLRP8, NOC2L, NPHS2, NSRP1, NT5DC1, NUDT18, NUTM2A, OPN1LW, OPRK1, OR2AT4, OR52H1, OR56B1, P2RY2, PAK1, PCDHB9,
PCDHGA3, PDK3, PGC, PHF24, PITX1, PIWIL1, PKHD1L1, PLCB3, PNMA6F, PNPLA1, PNPLA5, PODN, PPP1R12A, PPP1R3A, PRICKLE4, PRM1, PROM1, PRR22, PRR23A, PRRT4, PRSS33, PRSS55, PTH, PUS3, QKI,
RAB6D, RHOXF2B, RP1, S100A1, SCRT2, SEPTIN14, SIX3, SLC25A19, SLC33A1, SLC34A3, SLC6A2, SLC6A7, SLC7A4, SMYD3, SPRN, SPTBN5, ST6GALNAC1, STAB1, STK33, TAS2R3, TCEA3, TDO2, TEX26, TGIF2, TGM7,
TLE7, TMEM271, TNR, TREM2, TSSK4, TTLL2, TWNK, UBXN10, ULBP1, UMOD, VSIG8, VTCN1, WDR43, WDR73, WFDC10A, ZCRB1, ZFP3, ZMYND10, ZMYND15, ZNF512, ZNF790, ZNF835, ZNF844, ZP2

Silenced gene: CCDC177
